# BORCS8

Organism: Homo sapiens
Source: Harmonizome dataset CM4AI KOLF21J CRISPRi Gene Perturbation Atlas
Set type: gene perturbation
Association: gene-gene perturbation associations by differential expression of gene A following perturbation of gene B
Measurement: gene expression by RNA-seq

BLOC-1 related complex subunit 8 (NCBI Entrez Gene Database, 729991)

Increased expression (269):
STKLD1, GCOM1, ARR3, C2orf80, CRYBB3, TMEM191C, LYZL6, TMEM236, SPINT3, SLC5A8, WDR93, SERPINI2, EPHX4, KCNE2, CLDN34, C17orf114, MPL, NMUR1, TAS2R13, MMP20, MYH15, C8orf48, ABCC9, CXCL13, FPR1,
MEIKIN, NRIP2, OR2B6, NANOS3, PTX3, TNFRSF6B, OR4F17, ENPP6, TMPRSS11F, CHADL, EQTN, SLC6A3, CARD18, INHBC, IGFL3, HRH4, GLYAT, HORMAD1, GNAT3, FSCN2, GMFG, LCN15, CRH, OC90, SHE,
SHD, LONRF3, HBB, TRIM72, ARSF, CLEC19A, UCP1, KCNJ8, SLC22A13, BMP8B, HSD3B7, GPR21, MYOM2, GIMAP4, ALPK2, PRDM16, TEX53, MUSTN1, APOBEC3H, ACSL5, SLC25A2, OR1C1, WNT16, SPATA22, LY6K,
IMPG1, FAM228A, HTR3B, MLN, SRGN, TMIGD1, GREP1, TBXT, PLAAT2, CPHXL2, FYB1, IRAG2, CES4A, OR10H5, MYH6, MGAM, ACER1, NDP, CNTN6, CYP2F1, EDAR, ZBTB16, PTGDR2, OAS3, CAPN14,
IZUMO4, FPR2, TBX20, KLHL34, HNF4A, DSG1, CLIP4, SCN10A, HNF1A, IL16, IL1R2, C7, CCR9, EXOC3L4, TMEM179, SEMA3G, SLC45A2, DMBX1, OR2AT4, ZMAT5, GH2, OR3A1, PRDM9, TIGIT, TTBK1,
VAX2, LRRC43, MYF5, GNA15, ASTL, SAMD5, FIGLA, SLITRK1, ACKR2, CPO, SMIM17, RBM24, AGR2, ZC3H12D, ITGB3, MECOM, CNTF, KRT222, CPSF4L, GLOD5, P2RY12, DGCR6, FAM163A, BAHCC1, CALHM3,
LYL1, CLRN1, AQP3, F10, MAB21L2, ZNF703, RGCC, OXGR1, OR56A1, IL1B, POF1B, CPA2, R3HDML, MMP12, WDR17, IGIP, PLA2G2A, DCST1, SCIN, POU4F1, EMCN, GAD2, HES2, GAS2L2, PRDM1,
CNR2, ACSS1, LOC105378220, GOLGA8M, RIIAD1, SLC25A34, ANXA1, DRICH1, PGR, DLX3, BIN2, B4GALNT1, AGBL4, LAMP3, CHST5, TEX35, ZNF534, LYPD5, TGM2, PDE10A, PPP1R3G, TMEM31, GABRR3, IFT122, ITGB1BP2,
GABRB2, NXNL2, TACR2, BTBD17, HEY1, SLC24A5, ZNF599, TNS1-AS1, GPR75, USP38, FNDC7, SMIM12, TUBGCP3, UBE2J1, ENSA, ARL5A, COPE, AHDC1, CACNA1E, IL2RB, MBLAC1, TANGO6, TTC4, CCER2, ERICH1,
SGO2, RNASEH2A, GCNT4, ARHGAP4, DDX52, DNASE1, ZNF786, TMEM250, RADX, ANXA9, SPATA32, KIFC3, PLCD1, SLC2A2, PBX3, ZNF836, INPP5F, HIGD2A, DGAT2, HSPD1, WFIKKN1, SHISA4, FLII, HYOU1, SECISBP2,
PXYLP1, FADS2, MTARC1, RXRA, UACA, ZNF234, PATJ, HGSNAT, CLCN2, NT5E, PAG1, ZWINT, MARCHF9, NAP1L3, THSD1, RGS19, REEP1, ARC, AXDND1

Decreased expression (113):
- IDUA (alpha-L-iduronidase)
- H3C1 (H3 clustered histone 1)
- ZBTB7B (zinc finger and BTB domain containing 7B)
- ATXN7L2 (ataxin 7 like 2)
- GNRH1 (gonadotropin releasing hormone 1)
- ABCA3 (ATP binding cassette subfamily A member 3)
- CRTAC1 (cartilage acidic protein 1)
- TUBA3D (tubulin alpha 3d)
- EPN3 (epsin 3)
- ASB18 (ankyrin repeat and SOCS box containing 18)
- TNFRSF1B (TNF receptor superfamily member 1B)
- DAND5 (DAN domain BMP antagonist family member 5)
- FOSL2 (FOS like 2, AP-1 transcription factor subunit)
- ELN (elastin)
- REC114 (REC114 meiotic recombination protein)
- EBF4 (EBF transcription factor 4)
- MYL7 (myosin light chain 7)
- SOX21 (SRY-box transcription factor 21)
- MAP3K4-AS1 (MAP3K4 antisense RNA 1)
- TNS4 (tensin 4)
- GRIN2C (glutamate ionotropic receptor NMDA type subunit 2C)
- CHRNB4 (cholinergic receptor nicotinic beta 4 subunit)
- MYRF (myelin regulatory factor)
- CCM2L (CCM2 like scaffold protein)
- LEP (leptin)
- ATOH8 (atonal bHLH transcription factor 8)
- BTBD19 (BTB domain containing 19)
- GJA1 (gap junction protein alpha 1)
- BLNK (B cell linker)
- IGFBP5 (insulin like growth factor binding protein 5)
- CFAP61 (cilia and flagella associated protein 61)
- ZNF837 (zinc finger protein 837)
- AMN (amnion associated transmembrane protein)
- SCNN1B (sodium channel epithelial 1 subunit beta)
- DMRT1 (doublesex and mab-3 related transcription factor 1)
- LOC112694756 (uncharaterized LOC112694756)
- CCDC27 (coiled-coil domain containing 27)
- GABRR1 (gamma-aminobutyric acid type A receptor subunit rho1)
- SCD5 (stearoyl-CoA desaturase 5)
- MYH7B (myosin heavy chain 7B)
- H3C14 (H3 clustered histone 14)
- HSPA1L (heat shock protein family A (Hsp70) member 1 like)
- CXCR2 (C-X-C motif chemokine receptor 2)
- INPP5D (inositol polyphosphate-5-phosphatase D)
- ZNF449 (zinc finger protein 449)
- ADAM11 (ADAM metallopeptidase domain 11)
- TSPOAP1 (TSPO associated protein 1)
- CSPG4 (chondroitin sulfate proteoglycan 4)
- WDR72 (WD repeat domain 72)
- ICA1L (islet cell autoantigen 1 like)
- HIVEP3 (HIVEP zinc finger 3)
- RP1L1 (RP1 like 1)
- ADAM32 (ADAM metallopeptidase domain 32)
- RPL30 (ribosomal protein L30)
- ABTB2 (ankyrin repeat and BTB domain containing 2)
- ANAPC7 (anaphase promoting complex subunit 7)
- HLA-DOA (major histocompatibility complex, class II, DO alpha)
- BLTP3A (bridge-like lipid transfer protein family member 3A)
- ARSL (arylsulfatase L)
- RPS8 (ribosomal protein S8)
- ZNF430 (zinc finger protein 430)
- DDHD2 (DDHD domain containing 2)
- PALS1 (protein associated with LIN7 1, MAGUK p55 family member)
- ARSA (arylsulfatase A)
- LRRC39 (leucine rich repeat containing 39)
- TCF7L2 (transcription factor 7 like 2)
- LHCGR (luteinizing hormone/choriogonadotropin receptor)
- ABCC5 (ATP binding cassette subfamily C member 5)
- SRI (sorcin)
- PCDH9 (protocadherin 9)
- CRIP1 (cysteine rich protein 1)
- TSPAN10 (tetraspanin 10)
- GLRA1 (glycine receptor alpha 1)
- TOMM70 (translocase of outer mitochondrial membrane 70)
- TXNRD1 (thioredoxin reductase 1)
- ATG5 (autophagy related 5)
- CECR2 (CECR2 histone acetyl-lysine reader)
- STXBP6 (syntaxin binding protein 6)
- CACNG8 (calcium voltage-gated channel auxiliary subunit gamma 8)
- DNAJC5 (DnaJ heat shock protein family (Hsp40) member C5)
- IFITM1 (interferon induced transmembrane protein 1)
- ZNF512 (zinc finger protein 512)
- TSPAN5 (tetraspanin 5)
- PTGR2 (prostaglandin reductase 2)
- BTBD18 (BTB domain containing 18)
- BNIPL (BCL2 interacting protein like)
- SYNM (synemin)
- CTCFL (CCCTC-binding factor like)
- PRELID1 (PRELI domain containing 1)
- AAAS (aladin WD repeat nucleoporin)
- SLC15A1 (solute carrier family 15 member 1)
- NFRKB (nuclear factor related to kappaB binding protein)
- MARCHF5 (membrane associated ring-CH-type finger 5)
- HUNK (hormonally up-regulated Neu-associated kinase)
- PDE3A (phosphodiesterase 3A)
- INO80C (INO80 complex subunit C)
- COX7A2L (cytochrome c oxidase subunit 7A2 like)
- CCDC3 (coiled-coil domain containing 3)
- KLC3 (kinesin light chain 3)
- SATL1 (spermidine/spermine N1-acetyl transferase like 1)
- PEX5L (peroxisomal biogenesis factor 5 like)
- RAE1 (ribonucleic acid export 1)
- PBLD (phenazine biosynthesis like protein domain containing)
- CABIN1 (calcineurin binding protein 1)
- RPL13 (ribosomal protein L13)
- SEZ6L2 (seizure related 6 homolog like 2)
- DDX42 (DEAD-box helicase 42)
- NIT1 (nitrilase 1)
- CYB561D2 (cytochrome b561 family member D2)
- COQ4 (coenzyme Q4)
- C4orf33 (chromosome 4 open reading frame 33)
- GPATCH1 (G-patch domain containing 1)
- ANKRD46 (ankyrin repeat domain 46)
